Oxaprozin_COLO 205
Homo sapiens, Harmonizome dataset Tahoe Therapeutics Tahoe 100M Perturbation Atlas

Oxaprozin perturbation in COLO 205 cell line (Tahoe Therapeutics)

Set type: drug perturbation
Association: gene-drug perturbation associations by differential expression of gene following drug perturbation
Measurement: gene expression by RNA-seq

Increased expression (100):
ZMYND8, TXNIP, ERO1A, GAPDH, ATP1B1, N4BP2L2, UBC, B2M, PGK1, DSCAM, LIMA1, RNF149, CLTC, KIF16B, CANX, LYZ, WDR45B, ACBD3, B4GALT5, IGFBP3, ELF3, UGCG, STAT3, FTH1, ESYT2,
MEF2A, SEC31A, P4HA1, ERBIN, NDRG1, PCBP2, CMPK1, ZKSCAN1, UBR2, PTP4A2, NT5C3A, NIPSNAP2, YY1, NPEPPS, SMIM14, TM9SF3, ERRFI1, CEP350, RPS6, TOP2A, CDHR2, SCAF11, HLA-B, COPA, ZMYM2,
PLA2G2A, EIF1, IFNGR1, ACTR2, LDHA, TMEM51, MINDY2, ARHGAP5, EPCAM, PTGR1, PLEKHA1, SCFD1, RAB11FIP1, THOC2, TAF15, PABPC1, B3GNT5, GRAMD2B, ZNF652, ANXA11, APOL1, CNOT2, TSC22D1, PTBP3, YWHAZ,
UFM1, RPS12, PPP2R2A, EPS8, RPLP0, NEDD9, TRPC4AP, NUCKS1, KCNK1, TAOK3, CDCP1, RBPJ, ZNF148, PLOD2, GRB2, DIAPH1, DSTN, PLAUR, HLA-E, SYTL3, EGLN3, ZNF609, DNM2, MON2, PNRC1

Decreased expression (100):
- DNAJC15 (DnaJ heat shock protein family (Hsp40) member C15)
- INTS6 (integrator complex subunit 6)
- LMO7 (LIM domain 7)
- SQSTM1 (sequestosome 1)
- GMDS (GDP-mannose 4,6-dehydratase)
- STAT1 (signal transducer and activator of transcription 1)
- CYP3A5 (cytochrome P450 family 3 subfamily A member 5)
- RNF213 (ring finger protein 213)
- CHST11 (carbohydrate sulfotransferase 11)
- SP100 (SP100 nuclear body protein)
- VCL (vinculin)
- SNTB1 (syntrophin beta 1)
- PARP14 (poly(ADP-ribose) polymerase family member 14)
- RIGI (RNA sensor RIG-I)
- HCN1 (hyperpolarization activated cyclic nucleotide gated potassium channel 1)
- ANXA2 (annexin A2)
- SPTBN1 (spectrin beta, non-erythrocytic 1)
- ARHGAP26 (Rho GTPase activating protein 26)
- LCN2 (lipocalin 2)
- EPHB2 (EPH receptor B2)
- EPSTI1 (epithelial stromal interaction 1)
- NKD1 (NKD inhibitor of Wnt signaling pathway 1)
- RUNX1 (RUNX family transcription factor 1)
- IGF1R (insulin like growth factor 1 receptor)
- PLSCR2 (phospholipid scramblase 2)
- EFNB2 (ephrin B2)
- ANKRD10 (ankyrin repeat domain 10)
- ELOF1 (elongation factor 1)
- MYO1E (myosin IE)
- PLSCR1 (phospholipid scramblase 1)
- SLC12A2 (solute carrier family 12 member 2)
- RABGAP1L (RAB GTPase activating protein 1 like)
- RSAD2 (radical S-adenosyl methionine domain containing 2)
- ATP11A (ATPase phospholipid transporting 11A)
- LPP (LIM domain containing preferred translocation partner in lipoma)
- CATSPERB (catsper channel auxiliary subunit beta)
- ZSWIM6 (zinc finger SWIM-type containing 6)
- XAF1 (XIAP associated factor 1)
- MSI2 (musashi RNA binding protein 2)
- SERINC5 (serine incorporator 5)
- MECOM (MDS1 and EVI1 complex locus)
- TRIO (trio Rho guanine nucleotide exchange factor)
- RNF43 (ring finger protein 43)
- DDX5 (DEAD-box helicase 5)
- MGAT5 (alpha-1,6-mannosylglycoprotein 6-beta-N-acetylglucosaminyltransferase)
- EXT1 (exostosin glycosyltransferase 1)
- AGAP1 (ArfGAP with GTPase domain, ankyrin repeat and PH domain 1)
- MX2 (MX dynamin like GTPase 2)
- GCLC (glutamate-cysteine ligase catalytic subunit)
- IRF1 (interferon regulatory factor 1)
- OAS2 (2'-5'-oligoadenylate synthetase 2)
- NCKAP5 (NCK associated protein 5)
- SHB (SH2 domain containing adaptor protein B)
- HNRNPA2B1 (heterogeneous nuclear ribonucleoprotein A2/B1)
- MAP7 (microtubule associated protein 7)
- OAS1 (2'-5'-oligoadenylate synthetase 1)
- SMAD3 (SMAD family member 3)
- NRIP1 (nuclear receptor interacting protein 1)
- NFAT5 (nuclear factor of activated T cells 5)
- NCALD (neurocalcin delta)
- SYT1 (synaptotagmin 1)
- HSP90B1 (heat shock protein 90 beta family member 1)
- HDAC4 (histone deacetylase 4)
- BTBD9 (BTB domain containing 9)
- FARP1 (FERM, ARH/RhoGEF and pleckstrin domain protein 1)
- NABP1 (nucleic acid binding protein 1)
- ERN1 (endoplasmic reticulum to nucleus signaling 1)
- USP15 (ubiquitin specific peptidase 15)
- SLC20A1 (solute carrier family 20 member 1)
- PRKCA (protein kinase C alpha)
- P4HB (prolyl 4-hydroxylase subunit beta)
- WWOX (WW domain containing oxidoreductase)
- EGR1 (early growth response 1)
- HNRNPU (heterogeneous nuclear ribonucleoprotein U)
- VPS37B (VPS37B subunit of ESCRT-I)
- UGGT2 (UDP-glucose glycoprotein glucosyltransferase 2)
- OAS3 (2'-5'-oligoadenylate synthetase 3)
- TSHZ2 (teashirt zinc finger homeobox 2)
- FBXO39 (F-box protein 39)
- EIF4G2 (eukaryotic translation initiation factor 4 gamma 2)
- SPATA13 (spermatogenesis associated 13)
- MX1 (MX dynamin like GTPase 1)
- LRCH1 (leucine rich repeats and calponin homology domain containing 1)
- EZR (ezrin)
- SIPA1L2 (signal induced proliferation associated 1 like 2)
- TNFRSF10B (TNF receptor superfamily member 10b)
- MYH9 (myosin heavy chain 9)
- RPL23 (ribosomal protein L23)
- POF1B (POF1B actin binding protein)
- CDC42BPA (CDC42 binding protein kinase alpha)
- LAMB3 (laminin subunit beta 3)
- NPSR1 (neuropeptide S receptor 1)
- B3GALT5 (beta-1,3-galactosyltransferase 5)
- RFC3 (replication factor C subunit 3)
- IFI6 (interferon alpha inducible protein 6)
- IRS2 (insulin receptor substrate 2)
- CENPP (centromere protein P)
- ARL15 (ARF like GTPase 15)
- DDX60L (DExD/H-box 60 like)
- IFIT3 (interferon induced protein with tetratricopeptide repeats 3)
